SNAPC1
Homo sapiens, Harmonizome dataset CM4AI KOLF21J CRISPRi Gene Perturbation Atlas

small nuclear RNA activating complex, polypeptide 1, 43kDa.  (NCBI Entrez Gene Database, 6617)

Set type: gene perturbation
Association: gene-gene perturbation associations by differential expression of gene A following perturbation of gene B
Measurement: gene expression by RNA-seq

Increased expression (291):
COL19A1, NOD2, OR10A4, SH2D6, OPRD1, VSTM2L, TMEM191C, PROB1, PERM1, MTTP, ARHGAP30, SLC16A8, CSMD3, SLC4A9, GLYAT, GFRA3, PIGZ, FOXL1, TMPRSS11E, HLF, COL7A1, AGTR1, SELPLG, OR6C76, SPOCK2,
SLC5A7, JAG2, CYP2E1, C6orf58, GDNF, CRYGB, JCHAIN, RSPH1, TP53TG5, THSD1, RPH3A, LVRN, CFAP58, STAP1, NR4A3, TLDC2, DNAH2, NAA11, MRO, YY2, ASB14, GYPB, KCNMB1, TAL2, TNFAIP3,
RGL4, STX11, TMEM71, KHDC3L, KIAA2012, CRX, TRDN, LHX6, CATSPERT, RIPOR1, DEFB108B, GBP1, MCHR1, CAPN9, APOBEC3H, MYZAP, ANO3, GC, RASD1, ZNF441, ARMCX5-GPRASP2, TCIM, CCN6, RTL5, SPMIP9,
EPCIP, TMSB15C, FAM240C, FAM240A, LRRC8C-DT, AGA-DT, SPAAR, H3-7, H3C14, NUDT4B, CATSPERZ, UGT2B4, CLEC6A, OR8D4, NXPE1, IRF5, TNFSF13B, KLHL31, DDX60L, OAS3, PCDHA8, DDX43, PVRIG, CPNE6, SLC22A16,
TMEM236, GOLGA7B, HAPLN1, UBE2QL1, PRDM6, LTB, RGS20, SBSN, GLIPR1L2, LENG9, LSP1, PRR19, CCK, FAS, SLC45A2, P2RY2, SERPINA5, LMOD2, RPGRIP1, SMKR1, CNTF, TCEANC, TNN, RSPH10B2, PABPC4L,
APOB, SCD5, TRPM2, APOL2, CYP2J2, CYP2C19, CYP4Z1, PTGDS, OR56A4, PLA2G4D, TPPP2, AMN, C22orf42, ANKRD20A1, DRD5, PCDHGA1, CSRNP1, KISS1, IL1A, COX7B2, PCDHA13, EMP1, GABRD, GOLGA6C, TMEM204,
LYL1, SVOP, TMED6, CLEC4G, SLC31A2, LGALS12, ADAP1, TSKS, ALDH1A2, DNAH6, FOXS1, ALDH1A1, CCDC178, MMRN1, PITX2, MROH2A, VMO1, FCER1G, C5orf46, SPATA3, ASCL3, TMEM81, ACRBP, IL23A, EIF4E1B,
FGF8, ACAN, TMEM156, SERPINB8, CCDC166, PRAP1, ADGRE3, SNAI2, TWIST1, HIGD1C, LEP, TUBA4B, MMP11, H3C6, FAT2, DUSP28, DAAM1, SYK, NAPG, HERC4, NAP1L4, LEFTY1, CCDC63, ZFP57, B3GALT1,
ZNF736, PRNP, SSBP1, CTDSPL2, TSN, RASAL2, CA10, SNURF, EPB41L4B, CYTH1, MYH2, TNNC1, FKBP7, HYCC1, H2BC11, TLR2, TNFAIP2, VARS2, DPYSL4, PLAAT5, CPA6, TFAP2C, RAB9B, TTC29, GPC6,
GGT1, H4C8, PCDH18, TSFM, TEX11, H2AC6, DRC2, BMPER, CDH20, SLC35E1, NMU, KAZN, TMEM63A, RRN3, PPP3R1, LNPK, FXR2, C12orf57, RAB39B, SGCD, PTEN, TSPAN2, CAMTA1, CASP9, DCAF10,
ITGA9, MAML2, KCNQ5, PLEKHG2, H1-2, PRRT2, JAK1, CALU, ISYNA1, GUCY2C, PPP2R1B, MAST4, CHCHD6, PLEKHG1, SULF2, GPC4, H2BC5, CYP51A1, CMBL, MAP4K4, SCARA3, TLK2, BBS2, NDUFA1, TEAD1,
WDR7, SNAPC2, ING2, BUD31, ZMAT3, RMND1, NID1, HSP90B1, C15orf40, HSPA12A, PEX3, ARFGEF2, TECTA, NUP210, KMT2C, MAGED2

Decreased expression (163):
TMEM102, EPOR, BANK1, RMC1, THAP10, PAQR4, ASPN, C2orf81, BMF, CHD9NB, TMEM37, ZNF836, TMCC3, ATP23, CXCL17, CLNK, ARMCX6, MEI1, PTCH2, HORMAD2, SLC7A14, ALPK2, HSH2D, RAC2, ACSL5,
COL15A1, GLRA3, MYO18B, TP53INP2, HRC, PLEKHA2, PMP22, ALX3, GUCY2D, TFCP2L1, EFNB1, GABRB1, HDAC11, FYB2, TCF24, SLC45A1, LBHD1, SERPINI2, SMIM18, SMIM10, DRC3, DNAI1, OR4D1, NCR1, C5orf58,
FLRT1, SNX33, SLC17A6, DHDH, F12, DCLK3, GPR18, ZDHHC11B, CRYBB1, CLRN1, CCND1, FRMPD4, SCFD2, STK32C, GTF2F1, NOD1, POC1A, ALKAL2, SMIM30, UBXN6, THAP8, TKFC, SLC13A4, NOP53, CEP83,
STMP1, NLN, E2F1, SELENON, PCBP3, AKT1, SLC51A, EEF1AKMT3, MEI4, WHAMM, PRLR, BEST4, FBXW9, BPHL, ADRM1, RAB34, LYPLA2, FBN1, SPTSSA, ID3, PHF1, CTSK, MYOCD, ARF6, SMARCD1,
PHB2, TMCC1, NT5M, EEF2, COX7A2L, PSMG4, MYO5A, NIP7, WFDC3, FASN, COL4A2, SPACA6, ZNF770, TMEM114, NPIPB6, MVB12A, CBR3, IL1RAPL2, RBM12, KAT8, NBEAL1, MPG, NTAQ1, PSMB10, RHBDF1,
LRP8, PRDX6, FBXO7, ZNF347, FZD2, CRELD2, PSAT1, LINC02610, MAGI1, SERPINH1, POLR2C, CYB5A, PRDM10, SLC43A3, EFHD2, POLE2, HLCS, NSMCE1, NSMCE2, GOSR2, NASP, NFKBIB, CLSTN3, ARL4C, HSPA1B,
KCTD10, GPRASP2, YJEFN3, XKR6, UROS, C1orf115, GMCL1, TMEM170A, GSTK1, SNTB1, FAM163B, JPH4, COX17
